Gene set: Rps6ka3 knockout mouse GSE22137 sample 2046
Species: Mus musculus
Database: Enrichr library Gene Perturbations from GEO
Study: GSE22137
Set type: genes differentially expressed after knockdown, knockout, mutation or overexpression of the named gene
Resource: http://www.ncbi.nlm.nih.gov/geo/

Up-regulated or higher (380):
Rtn3, Sumo2, Cmpk1, Gria1, Zeb2, Qki, Cntn1, Trappc2, Gria2, Pabpn1, Wasf1, Gpd2, Ktn1, Peg3, Homer2, Srsf5, Gm2897, GM20253, Taok1, Gdi2, Zbtb18, Top1, Ccn3, Rps3a1, Napb,
Snhg11, Rheb, Pcmtd2, Schip1, Septin7, Cltc, Fbxw7, Skp1, Picalm, Kctd12, Sec62, Atp5pb, Tspyl4, Ipo7, Gng10, Ramac, Hnrnph2, Chgb, Rasal2, Zfr, Scamp1, Morf4l1, Ccdc47, C1ql3, Zmynd11,
Rpl36al, Fam81a, Aldoa, Hnrnpk, Jmjd1c, Zranb2, Cfl1, Hnrnpa3, Nap1l5, Calm2, Tmem47, Naca, Etnk1, Capza2, Armcx3, Gm13430, Pgrmc1, Pfn2, Pls3, Septin3, Eif5, Ociad1, Hsph1, Golga7, Rpl37rt,
Dstn, Rab6a, Ywhaz, Vti1b, Ddx1, Srsf1, Hnrnpa2b1, Nefm, Ndufa1, Eif3e, Gm5805, Selenop, Ywhab, Nbea, Sdcbp, Mtpn, Cfap36, Arfgef1, Sparcl1, Kmt2e, Atp6v1d, Plppr4, Morf4l2, Psd3, Pten,
Calm1, Eif4a2, Uqcrb, Rpl22l1, Nlk, Rb1, Atp1a1, GM19558, Gm13363, Gjb6, Brinp1, Arl3, Zfand6, Snap91, Mobp, Atp6v1a, Celf4, Gprasp1, Luc7l2, Mdh2, Cfdp1, Hmgb1, Ddx3x, Ube2d3, Zcchc7,
Ndufc2, Serinc1, Nefl, R3hdm1, Prkcb, Ube2b, Cnbp, Gm14419, Selenof, Tra2b, Pja2, Pdia3, Ier3ip1, Rgs5, Vstm2a, Pcp4, Gm6788, Serpini1, Pcdh20, Clcn3, Hnrnpll, Rps15a, Ralgapa1, Rab5a, Vps35,
Plp1, Dnajb9, Lgalsl, Mmd, Snap25, Sacm1l, Actr2, Gad1, Calb1, Mff, Ndrg4, Hint1, Rbfox1, Snca, B230219D22Rik, Cbx3, Kifap3, Hectd1, Rbbp7, Hpf1, Purb, Gm12191, Map4k3, Glul, Eps15,
Mob4, Hsp90aa1, Canx, Pip4p2, Kcna1, Tbce, Ptges3, Actb, Mycbp2, Dynlt3, Ube2g1, Psmd14, Ndfip1, LOC100503721, Strn3, Paip2, Tmsb4x, Rsrc2, Cadps, Pnpla8, Cpe, Selenot, Rpl11, Arpc5, Sf3b1,
Psip1, Lgi1, Ap2b1, Sub1, Fabp7, GM19420, Cdc50a, Zfand5, Arpc3, Rpl21, Ptprz1, Dek, Emc2, Serbp1, Nckap1, ADSS, Meg3, Ppp3r1, Ccnh, Glrb, Atp5mk, Ranbp2, Pcnp, Hycc2, G3bp2,
Gm2710, Atp1b1, Skil, Cpeb4, Gnb1, Tpt1, Ywhaq, Smim10l1, Hmgcs1, Pcmtd1, Csde1, Fut8, LOC100045866, Ddx5, Usp33, Eif4g2, Tmem184c, GM3601, Hmgn3, Ube2e1, Spop, Hspa5, Neurod6, Atp5pf, Hprt1,
Chchd2, Csnk1a1, Arap2, Nrcam, Ppp1cb, Uba3, Polr2k, Ints6, Klhl9, Oxr1, Cplx2, Nkiras1, Bex1, Gm11847, Slc25a46, Hnrnpu, Ttc3, Sptbn1, Rps29, Ywhah, Gnai1, Sh3bgrl, Rapgef4, Impact, Psma3,
Klf9, Atf2, LOC100504949, Pdcd4, Macf1, Zfp871, Tma7, Srp54a, Vamp4, Tcf4, Yaf2, Zbtb20, Tceal9, Gm10268, Rsrp1, Rpl23, Dcn, Syt1, Actr3, Gabra1, Dynll2, Abce1, Ly6c1, Scg3, Nr1d2,
Hsp90b1, Npm1, Arpc2, Armcx1, Arxes2, Atp11b, Ppp1cc, C78339, Mt1, Pisd, Coxfa4, Mbnl1, Ndufa5, Hnrnpdl, Vbp1, Gm4076, Naa30, Lrrc58, Rpl39, Arl1, Eid1, Nae1, Ube2v2, Dbi, Pafah1b1,
Cycs, Dnaja1, Vps4b, Rps27a, Sumo1, Rtn4, Aldh1a1, Kcnma1, Sorl1, Matr3, Gpm6a, Basp1, Sucla2, Fkbp3, Npy, Morf4l1-ps1, Nptn, Trim2, Scn2a, Ap3s1, Atp6ap2, Rps24, Vsnl1, Snrpe, Sst,
Gabrb1, Pisd-ps3, Tspan13, Gm6793, Nap1l2, Scoc, Dnajc7, Rnf11, Slc4a10, Rraga, Mllt11, Chmp5, Zfp207, Mef2a, Gpbp1, Taf9-ps, Ghitm, Snx10, Gabrb3, RAB1, Arhgap21, Sptan1, Gpm6b, Foxg1, Hnrnph1,
Marchf6, Pclo, Ppp3ca, Arglu1, Map2

Down-regulated or lower (220):
Cst3 Lmo1 Pea15a Tmcc2 Nptx1 Dnm1 Lamp1 Iscu Rpl36 Eno1b Ero1a Rabac1 Atp6v1b2 Rplp0 Tspan7 Eef1a1 Eif3f Gm10269 Ldha Rhob Pebp1 Ndufa11 Apod Ndufv3 Mapk3
Strn4 Ndrg2 Ppp1ca Pkm Oaz1-ps Gstm5 Hba-a1 Slc22a17 Eno2 Prdx5 Nudt3 Rpl13a Tuba1b Rps15 Rplp2 Sh3glb2 Psmb5 Snrpn Mapre3 Gpi1 Rps7 Ube2v1 Ak5 Rasl10a Cck
Syn1 Gm11702 Hpca Rps18-ps6 Rtn1 Nsg2 Atp5mc1 Rpl10 Uqcrc1 Mlf2 Cnp Rtl8a Higd2a Mt3 LOC630855 Amfr Cpne6 Gm16374 Mif Dync1i1 Rpl13 Tuba4a Grina Got1 Pcsk1n
Aldoc Gnb2 Rpl7a Arf1 Rogdi Fads1 Atp1b2 Fkbp8 Rpl28 Bex2 Crmp1 Fau Jun Pygb Prkar1b Rnf187 Zfp622 Sqstm1 Hopx Dgat2 Pmm1 Chchd2l2 Cuedc2 Septin5 Cox6a1
Clu Eif5a Rps5 Psmd8 Aco2 Micu1 Shank3 Ramp1 Faah Cnih2 Atp6v0c Prdx6 Prkcg Ankrd46 Slc25a22 Mfge8 Aamp Rab3a Eef1a2 Apbb1 Myo5b Plpp3 Gpx4 Tspan3 Rpl18
Hbb-b1 Amph Snap47 Psmb7 Ssna1 Ptk2b Gm10709 Mmd2 Ptms Slc25a23 Icam5 Crym Rab15 Rps11 Ncald Vtn Rack1 Pfkl Dusp1 Kcnmb4 Apoe Rps2 Snf8 Nsf Hsd11b1
Stxbp1 Atp5f1a Pcdhga10 Scd2 Pdxp Calm3 Bex3 Tprg1l Cbx6 Mid1ip1 Chn1 Cox4i1 Rps16-ps2 Gapdh Gm12508 Olfm1 Eef2 Csnk2b Fam131a Clta Atp6v0d1 Rps3 Rpl37a Pcdh8 Actg1
Tubb5 Gabarapl1 Cox8a Camkv Snx17 Rpl6 Ndufa8 Cox7a2l Pld3 Slc6a17 Bsg Mrpl12 Mtch1 Syn2 Gm8225 Gstm1 Gng3 Rps6-ps4 Map2k1 Uba52 Sptbn2 Rpl10a Itm2c Ptgds Ppp2r1a
Hpcal1 Rps21 Vamp2 Fth1 Gm10335 Selenow Rpl31-ps12 Rps23 Rab7 Atp6v1g2 Rpl8 Erdr1x Igfbp5 Rpl34 Rps8 Tpi1 Hk1 Rplp1 Map1lc3a Fkbp1a
